WSB2
Homo sapiens, CM4AI KOLF21J CRISPRi Gene Perturbation Atlas, Harmonizome

Up-regulated genes (243):
FARP2 TEX11 NLRP12 ZAR1L MAFK MUC20 EFCC1 DMPK GOLIM4 SLC23A2 ICAM4 ACOX2 CFAP184 PECR IQCC LAMB3 F8 MEFV RDH16 ANKRD42 AKR1C2 PLA2G4D CATSPERT COPZ1 CHRNB3
CRYAA TMEM269 IFIT1B B9D1 NPBWR1 CTXND1 ANO3 C16orf78 MAGED4 PCED1B ANKRD45 FECH AJM1 PPARA CFAP52 CNTRL NSG2 BICDL1 GALNT9 CA7 IRF8 INSL3 COX20 NPL KCNK7
TCTN3 CST1 CLDN34 KLK11 RBM24 CEACAM20 ABCG5 ST6GAL1 KCNK9 LRRC8E SCARA5 MTPAP INTS1 LMX1A ESPNL CRYBB3 DEUP1 OLAH TMPRSS4 PATE2 KCNF1 SPOCK2 MAPK11 ARHGAP36 ST8SIA4
SEC24C WDR93 SIGIRR DSC1 MMP3 GALR3 STK38L ALOXE3 ETV7 NPHP3 PPP1R13L GHDC IL17D IRF2BP2 VCX3B ACOT12 SACK1A SPMIP11 TBPL2 PAX8 CSF1R RHEX SERPINE1 KISS1 MAPT
CIDEA VWF ZNF831 TBX22 MRGPRX3 OSR1 CCDC178 PLPP4 F12 TMEM235 TLDC2 CASTOR2 SPATA16 ZNF721 PRR5L MYO1H PRSS50 SLC6A1 TARM1 CLDN9 CCDC177 CHRNB4 CDH2 NAPSA SERTM1
PDCL2 IGSF22 CSAG3 TAFA3 LYL1 ALDH8A1 LMNA CHRFAM7A TBX1 CHMP2B NPIPB8 WDR83OS KCNH1 OCM PROZ LCN15 SLCO1C1 EPHB3 RAI2 KLF1 PTPRQ ZAN PRDM6 ADK HID1
PCDHGA12 FNDC7 CPAMD8 KCNA6 RFC4 COL20A1 MYH1 CCDC82 KCNJ15 SGCA GPRIN3 CNTFR ZPLD1 MAST4 RASGRP3 ATOH7 GPR149 KCNS2 RNF224 SERF1A MYZAP GPR146 IL18 TACSTD2 FIMP1
DDTL RTN4RL1 SPMIP10 SPEM1 MUC5B GNAT2 RHOJ CRX NR1D1 ZFP69 GAB4 THEMIS DAO TMEM132C PCDHB4 ELFN1 FNDC5 C5orf46 KCNN4 FPR1 CDC42EP3 KLHL31 SUSD3 C9orf43 CBLIF
TNFRSF21 RSPH4A ZNF420 SERP2 ALLC PIP COL19A1 REX1BD EPM2AIP1 EVC2 VWA5B1 BUB1B-PAK6 SERF1B TPBGL EID2 FAM216B SFTA2 GFAP DISP2 SLC10A6 PDGFB RAB33A BAHCC1 PCDHA5 SIX1
NPY1R GOLGA6L4 TRPM1 REN USH1G ISM2 CALU KCNA1 HCRTR1 SLC8A3 KSR1 OR6B1 MYMK SMIM22 GABRA6 CFAP65 LDLRAD2 GNA15
